Organism: Homo sapiens
Source: ChEA3 benchmark signatures
Content: genes that go down after a single transcription factor is knocked out, knocked down or overexpressed (GEO study)

Genes (201):
ACTG1, AIDA, AKAP12, ALYREF, ANKRD40, ANP32A, ANP32B, ANP32E, AP1G1, ARF3, ATAD2, ATP1B1, ATP2A2, AURKA, B4GALT5, BUB3, BZW1, C1QBP, CALU, CAND1, CBX1, CBX3, CCNB1, CCND1, CCT4,
CCT5, CCT6A, CD44, CDC42, CDCA5, CIAPIN1, CLIC1, CRABP2, CSNK1A1, CSNK2A2, CYB5B, CYP51A1, DBN1, DDB1, DHCR24, DKK1, DLAT, EEF1A1, EEF1A2, EIF3C, EIF4B, EIF4G1, EIF4G2, EIF5, EIF5A,
EPCAM, EREG, ERH, EWSR1, EZR, F2RL1, FAM120A, FAM3C, FAM91A1, FKBP1A, GLG1, GOT2, GTF2I, H2AX, H2AZ1, H3-3B, HDGF, HMGA1, HMGA2, HMGB1, HMGN1, HMGN2, HNRNPA1, HNRNPA2B1, HNRNPA3,
HNRNPAB, HNRNPC, HNRNPD, HNRNPF, HNRNPL, HNRNPM, HSP90AA1, HSP90AB1, HSP90B1, HSPA4, HSPA8, HSPA9, HSPD1, HSPE1, HYOU1, IER3, ITPRID2, KDELR1, KDELR2, KITLG, KPNA2, KPNB1, LMNB1, MAD2L1, MAL2,
MALL, MALT1, MAPRE1, MAT2A, MCM3, MCM4, MCM6, MCM7, MCMBP, METTL9, MORF4L1, MORF4L2, MRPL49, MT-ATP6, MT-ATP8, MT-CO1, MT-ND1, MYC, NAT10, NDUFS5, NOMO2, NPM1, NTSR1, NUCKS1, NUP50,
PCBP1, PCBP2, PDIA3, PDIA4, PDIA6, PEG10, PGAM4, PHB2, PHLDA1, PHLDB2, PKM, PLK1, PLPP6, PPIB, PRKACB, PRMT5, PRPF4, PSMC5, PSMD3, PSME3, PTGES3, PTMA, RAB1A, RAD21, RAD23B,
RANBP1, RCC1, RPL17, RPL22L1, RPS24, RRM2, SACK1H, SERBP1, SET, SFPQ, SHC1, SLC20A1, SLC22A5, SMC1A, SMN1, SRSF2, SSRP1, ST14, STK24, SYNCRIP, TFDP1, THRAP3, TLE5, TMED10, TMED2,
TMPO, TNPO1, TOMM20, TOMM22, TPX2, TRMT112, TUBA1B, TUBB2A, TYMS, UBC, UBTF, UHRF1, UNG, UQCRH, USP22, USP39, VAPA, VDAC1, WARS1, XPO1, XRCC5, XRCC6, YME1L1, YWHAE, YWHAH,
YWHAZ

Experiment: GLI1 SIRNA HCT116 HUMAN GSE57871 4HR RNASEQ DOWN
